Organism: Mus musculus
Source: Enrichr library HDSigDB Mouse 2021
Set type: gene signatures collected for Huntington's disease research
Resource: https://www.hdinhd.org/

Genes (87):
Pld6 Sox3 Fxyd6 Spata1 Gpr34 L3mbtl3 Ptpro Slc15a2 Fahd2a Tnfrsf13c Sox11 Pcdh20 Lrrn3 Mab21l2 Vps37d Dzip1 Isl1 Slit1 Vsig8 Smoc1 Wt1 Echdc2 Chuk Marcks Ppl
P2ry12 Tmem183a Ccnd2 Lag3 Tnnt2 Tbkbp1 Sfmbt2 Htr2c Osbpl5 Asb16 Pcdh19 Arhgef7 Nagk Crebzf Acy3 Il4i1 Caprin2 Ankrd23 Lin28b Pou6f2 Insyn2b Dleu7 Stmn2 Slc34a3 Dcx
Cox6b2 Gprasp2 Gli1 Cys1 Bhlha9 Slc1a6 Begain Slc16a11 Pcdhb19 Guf1 Ahi1 Ntng1 Macrod1 Armcx6 Mex3a Adamts19 Gng3 Sox4 Tox3 Copg1 Plekhs1 Rnd3 Hook2 Pde3b Ift22
Ccdc177 Tcerg1 Tmem35a Ece2 Smim24 Col9a2 Islr2 Ly6h Atad2b Slc44a5 Epb41l4b Hspb3

Gene set: Up-regulated Genes In R6/2 LNA-CTG Vs WT LNA-SCB Mice GSE85126
Study: GSE85126
